MCF7 PELITINIB 10NM 24H
Homo sapiens, Enrichr library Sciplex Drug Perturbation Signatures 2025

Set type: genes differentially expressed after treatment with a drug or compound
Resource: https://jaspar.elixir.no/

Up-regulated or higher (499):
GLRX3, PSD3, DTWD1, UBE2E1, TSPAN14, UBE4B, UBE2H, GSTK1, STC2, STC1, ADGRL1, GPBP1, NXNL2, MRPS11, ABI1, ARFGAP2, MAZ, TPD52, DCLK1, RTN3, GON4L, CYB5B, ERBB4, SFXN2, OSBPL10,
ANKRD44, GIPC1, ABCA5, SLC35H1, CERT1, GREB1, SLC39A6, CAMKMT, SMYD2, ST8SIA4, KRIT1, TRAPPC9, ASPM, SETD2, TMEM64, PRPF38B, MFSD1, CDCA4, TMEM131, FREM2, WWOX, SAE1, CELSR1, TSC1, ANKRD50,
UGCG, OSBP2, CERS6, ANKRD13C, ADCY1, SLC24A3, TRERF1, LDLR, RAMP3, DOCK8, SLTM, CCAR1, UBE2R2, MTERF1, TMBIM6, VPS13B, ATF7IP2, DNAJB6, ZMYM4, RBM25, NR6A1, DNAJA1, HHAT, CLU, PIK3C2A,
PPP4R3B, RYK, XIAP, OTUD7B, CLTCL1, DPM1, AMZ1, SPRING1, ARHGAP1, USP32, BAZ2B, PAXBP1, ATXN7, ATOSA, RPS19, AP1G1, TPD52L1, PREX1, CCSER2, H2AC6, PPM1H, SLC38A1, FZR1, EEIG1, BRAF,
PDZRN3, NCAM2, CNKSR3, TMCC1, PPP1R13B, EPHA7, POC1B, PIK3R3, SLC44A1, LRRFIP1, NDE1, ELOF1, FIGN, TBL1XR1, ULK1, PIK3R1, DCAF7, CLOCK, AAK1, ACO2, PPIB, PPP5C, MGST1, PARD3B, GATA3,
RBM12B, AFDN, SLC4A10, RCOR3, GRHL2, SLC25A24, IGFBP5, EPHX1, DYM, KAZN, CLIC4, PRKN, MCMBP, TSLIG1, TCF7L2, ARMC9, ANXA7, TMX4, FLNB, EVL, NEO1, CDH18, KCNJ3, N4BP2L2, MCCC1,
COX6C, GNS, MDH2, NBEA, STMN1, TMEM164, LGALS12, TFAP2C, SLC25A2, RABGAP1, SLC7A2, ESYT2, MRPS21, CXXC5, LEO1, ESR1, HSPA1A, KPNA4, TBC1D17, UNKL, NRIP1, NQO1, RNASE7, AP2A2, ALCAM,
SYTL4, USP4, CAND1, SAR1B, POGZ, BLVRB, PLEC, TRPM7, LTBP1, PPIC, SRSF11, KANSL1, GTF2I, ITGAV, SNED1, DENND4C, ABHD17B, DHDDS, ROBO1, CREG1, TUBGCP2, STARD10, GLMP, RACGAP1, GARRE1,
ARHGAP12, UGDH, KLHDC10, ORC4, GTF2E2, RPS20, INSR, CALCR, GPX4, ANKRD17, PIKFYVE, RFX3, DTNA, CCDC146, ELP4, PSPC1, LSM14A, TNRC6A, PPDPF, PRKG1, ELAPOR1, SPG7, LARP1, TKT, FAM174B,
ABCF1, OS9, CSAD, ING5, CEMIP2, NCKAP5, TNRC6C, ARID4A, LARGE1, KANK2, CSNK1A1, ZFHX3, RMND5B, ATP5F1D, POLG2, FBXL5, PCYOX1, TRAM2, EMC2, SGCG, SLC44A2, SACK1B, PCSK2, TOM1L1, ZNF254,
DNM2, MAN1A1, PTPRF, FOXO3, EYA3, FOXP1, UBR2, LMX1B, MACROD2, ZCCHC14, MALRD1, CLINT1, ZNF75D, ATXN3, NR2F2, USP42, GLRA3, PRXL2A, CCDC12, H2BC8, ZGRF1, BTRC, SPTSSB, ADAMTS19, PPP1R21,
ARRDC3, MAP3K3, HLA-E, SCAPER, PUM2, PARP8, EDA, RAB11FIP1, FUBP3, MBTPS1, PPP6R3, PDE8A, NMD3, RABEP1, EEA1, ZC3H13, PLXDC2, SLC19A2, NCOA6, PPP6R2, COA1, IGSF3, ATXN2, DCBLD2, AUTS2,
RPN2, DDI2, TRIP11, ARL15, SFTPA2, ELOVL2, GGNBP2, ARID4B, SLC22A23, RNASE3, ARFGEF1, MUC1, EHMT1, KRT18, PTPN13, OGDH, ITPR2, MLPH, FIBP, LMNB2, WDFY1, VPS45, RBPJ, CACNG4, HERC1,
ZNF394, GOLGA2, KRT19, EMP2, VPS36, ZNF644, PTPRG, CLDN4, SCAMP2, PDE7A, TRIM33, GPC6, GALNS, CDKN1B, MYH10, MPZL1, TRIM24, SSBP2, MORC2, CTNNA3, BCAS1, NUP210L, FRMD5, LIN52, HDGF,
TACSTD2, LARP4B, GLCCI1, LLGL2, LRCH3, CCDC85C, NBAS, NIPBL, ASTN2, SSH2, DCPH1, NRG3, CEP170, VAV3, DUSP16, OSBPL8, MAP3K2, NECAB1, PGR, ZMYND8, KMT2C, FNBP4, HNRNPU, PCMTD1, ERBB3,
CLEC16A, HERC4, QRICH1, ELP2, PTGES2, TERF2IP, AP1M1, NUP54, LUC7L3, ST7L, ZNF292, CHKA, COL12A1, SCAF8, ALS2, GATAD2B, DNAJC15, ITPRID2, PATJ, CD24, NAALADL2, TLK1, GOLGB1, NCOA3, DNAJC13,
EP400, SENP2, MARCHF6, PRKCE, DHCR24, DHCR7, ARID2, MARCHF5, DECR1, COASY, TTC1, MYEF2, PIK3CB, CSDE1, RMND1, CDSN, TEX14, BANP, CERS4, STARD13, GPBP1L1, SLC38A12, PRSS8, TTC21B, COMMD10,
GGA2, PSMB5, PHACTR4, HPCAL1, BCAS4, RGS6, PCDH7, MYO6, SUN1, MYOF, PRDX5, LMBR1, CLIC3, PLEKHB2, SEC61A1, SDC4, CCDC142, EIF2AK3, PRMT3, GALNT6, SUFU, SYTL2, NOS1AP, MTPN, UBAP2,
SP3, FDPS, MARCHF7, IGFBP4, RET, CLDN3, FGD4, GULP1, SMG1, NR1D2, AKR1A1, TNPO3, TSPAN13, EPHA6, GIGYF2, SLC25A25, ROCK2, SLC26A2, IREB2, DIAPH2, XRN1, SULF2, MPHOSPH10, RPL36, LY6E,
MKNK1, GOT2, FHIT, HNRNPUL1, JAK2, PPP3CA, TDRD3, BCAS3, DHX8, CDK8, TBC1D9, SOS1, TNRC18, ANKS6, GRTP1, ELMOD3, DPP8, MED13, GSPT1, HDAC2, ATP8B1, TRAFD1, GNGT1, H3C4

Down-regulated or lower (498):
ABCA12, ABCC3, ACADVL, ACBD3, ACTG1, ADAR, ADGRV1, AGAP1, AGFG1, AHCTF1, AK1, AKAP1, AKAP13, ANK3, ANKS1B, ANXA2, AP2M1, APBB2, AREG, ARHGAP10, ASAP2, ASH1L, ATAD2, ATG10, ATP2B1,
ATP5F1B, ATP9A, ATXN1, B4GALT1, BAIAP2L1, BBLN, BBX, BCR, BDP1, BIRC6, BLM, BMP7, BRCA1, BRIP1, BSG, BTBD7, BTG1, CADM1, CALM2, CALR, CAMK1D, CANX, CAPZB, CARM1, CASK,
CASP2, CBX5, CCND1, CCNI, CCSER1, CCT2, CCT3, CDC42BPA, CDC42BPB, CDK17, CELSR2, CENPK, CEP128, CFAP44, CHD8, CHURC1, CLDN7, CLSTN2, CMIP, CMSS1, COL4A5, CORO1B, COX8A, CPA6, CPT1A,
CSE1L, CTDSPL2, CUX1, CYRIB, DAAM1, DCAF10, DCAF5, DCDC2, DDX24, DDX42, DDX5, DDX6, DENND1A, DGKZ, DIDO1, DIPK2A, DLC1, DLG1, DNAJC1, DNAJC22, DNMBP, DOCK1, DRC8, DSPP, DSTN,
DSTYK, DTNB, DYNC1H1, EEF1A2, EGR1, EIF1, EIF2AK1, EIF2AK2, EIF3A, EIF3B, EIF6, ELK4, EMCN, ENO1, EPB41L5, EPHA4, ERBIN, ERC2, ESRP1, ETF1, ETFA, EVPL, EXT1, EZR, FAM13B,
FAM168A, FAM3A, FANCA, FANCI, FBP1, FBXL17, FBXO11, FBXW4, FERMT2, FGF13, FKBP5, FLNA, FLOT1, FUT8, FXYD3, GALNT10, GALNT15, GAN, GAPDH, GAREM1, GCC2, GFUS, GINS2, GNA12, GNA13,
GNA14, GNAQ, GNAS, GOSR1, GPHN, GRB2, GSK3B, GTF2IRD1, H3-3B, HACD2, HEATR6, HECTD1, HECTD4, HECW2, HIF1A, HLCS, HNRNPA1, HNRNPM, HS6ST3, HSP90AA1, HSP90AB1, HSPB1, HSPD1, ICA1, IDI1,
IFI6, IGF1R, IGSF1, ILF2, INPP4B, IPO9, IQSEC1, ISG15, ITGB4, ITGB5, JARID2, JUP, KDELR1, KDM1A, KDM2B, KDM4C, KDM5B, KIF11, KIF5B, KLF3, KMT2A, KNOP1, KPNA1, KPNB1, KRT80,
KYNU, LAMP2, LCOR, LDHA, LDLRAD3, LDLRAD4, LIMS1, LITAF, LOC112694756, LRIF1, LRPPRC, MAGED2, MAGI3, MAN2A1, MAP3K20, MAP4K4, MAP4K5, MARCHF9, MARK3, MCCC2, MDM2, MEF2A, MEGF9, MELK, MGP,
MGRN1, MIDEAS, MRPL13, MRPS34, MTDH, MTHFD1L, MYADM, MYH14, MYH9, MYO10, MYO1E, MYO5C, NCAPD2, NDUFS4, NEBL, NEDD4L, NFIB, NFKB1, NFX1, NHERF1, NHP2, NIBAN2, NIPAL2, NIPSNAP1, NOC2L,
NOP58, NRBP1, NSD1, NSMCE2, NUDC, NUP210, OGA, OSBPL1A, OTUD5, P4HB, PA2G4, PAPSS2, PARD3, PARD6B, PAWR, PBX3, PCBP2, PDLIM5, PDS5A, PDSS2, PFKFB3, PFKL, PIP5K1A, PITPNC1, PKN2,
PKP4, PLEKHF2, POLR3A, POTEF, PPFIA1, PPL, PPM1G, PPP1CA, PPP4R3A, PRAG1, PRKCA, PRKD1, PRKDC, PRKRIP1, PRP4K, PRPSAP1, PRRC2B, PSMD6, PTBP2, PTEN, PTGES3, PTK2, PTOV1, PTPRA, PTPRE,
PTPRS, PUM1, QSOX1, R3HDM2, RAB15, RAB28, RAB2A, RAB3GAP2, RACK1, RAD21, RAD23B, RAD51B, RAD51C, RANBP17, RAP1B, RAPGEF1, RAPGEF2, RARG, RARS2, RASGRP1, RBM10, RBMS1, RERG, RFWD3, RFX7,
RGS3, RHOBTB3, RLF, RNF168, RNGTT, RPL11, RPL12, RPL13A, RPL15, RPL23A, RPL27, RPL28, RPL30, RPL32, RPL35, RPL36AL, RPL38, RPL39, RPL4, RPLP1, RPRD1A, RPS10, RPS12, RPS14, RPS18,
RPS2, RPS21, RPS27A, RPS29, RPS3, RPS5, RPS6, RPS6KB1, RPS7, RPS8, RPSA, RPTOR, RSL1D1, RTCB, RTF2, SAPCD2, SCCPDH, SCD, SCFD2, SDK1, SELENOS, SEMA3C, SEPTIN6, SEPTIN9, SERBP1,
SERPINA2, SERPINA3, SETBP1, SF3B1, SFPQ, SH3D19, SH3RF1, SIDT1, SINHCAF, SIPA1L3, SLC16A7, SLC9A7, SLF1, SLX4IP, SMAD3, SMC4, SMC5, SMG6, SMIM14, SMURF1, SMYD3, SND1, SNRPD2, SNX14, SPATS2,
SPIRE1, SPRED2, SPTAN1, SPTBN1, SPTLC2, SRGAP1, SRGAP2, SRPK1, SRSF9, STAG2, STAT1, STK24, STX16, SUPT16H, SUPT6H, SYNE2, SYT12, TAF1, TAF2, TANC2, TAX1BP1, TBCA, TCERG1, TCF12, TENM3,
TET2, TFF1, TFF3, TGFB2, THADA, THOC2, THOC7, THSD4, TIAM1, TJP1, TLK2, TMED8, TMEM150C, TMEM178B, TMOD3, TMPO, TMTC2, TNFRSF12A, TOMM20, TOP1, TP53, TPI1, TPM1, TPM3, TPM4,
TRA2A, TRIM25, TRIM37, TRIM44, TRIO, TSC22D1, TSC22D2, TTC3, TTF1, TTF2, TTLL10, TUBB, UBA1, UBE2E2, UBE2Z, UBTF, UBXN4, UGGT2, ULK4, USP7, VAPA, VAPB, VCL, VGLL4, VMP1,
VPS72, WDR59, WWTR1, XPO1, XXYLT1, YWHAE, YWHAG, YWHAZ, ZBTB35, ZBTB7A, ZC3HAV1, ZCCHC7, ZFAND3, ZFP36L2, ZMIZ1, ZNF107, ZNF148, ZNF331, ZNF367, ZNF519, ZNRF1, ZRANB3, ZSWIM6
